Organism: Homo sapiens
Source: Enrichr library LINCS L1000 Chem Pert
Set type: genes differentially expressed after treatment with a drug or compound
Resource: https://clue.io/

Up-regulated or higher (144):
- AASS (aminoadipate-semialdehyde synthase)
- ADAMTS7 (ADAM metallopeptidase with thrombospondin type 1 motif 7)
- ADCYAP1 (adenylate cyclase activating polypeptide 1)
- AK2 (adenylate kinase 2)
- AMDHD2 (amidohydrolase domain containing 2)
- ANGPTL2 (angiopoietin like 2)
- ANKRD36BP2 (ankyrin repeat domain 36B pseudogene 2)
- APBB1 (amyloid beta precursor protein binding family B member 1)
- APOO (apolipoprotein O)
- ARHGAP28 (Rho GTPase activating protein 28)
- ARID5B (AT-rich interaction domain 5B)
- ARRB2 (arrestin beta 2)
- ATG13 (autophagy related 13)
- ATP11A (ATPase phospholipid transporting 11A)
- AURKA (aurora kinase A)
- BAP1 (BRCA1 associated deubiquitinase 1)
- BATF (basic leucine zipper ATF-like transcription factor)
- BCLAF1 (BCL2 associated transcription factor 1)
- BICD1 (BICD cargo adaptor 1)
- BIN1 (bridging integrator 1)
- BTD (biotinidase)
- C11orf71 (chromosome 11 open reading frame 71)
- C1orf54 (chromosome 1 open reading frame 54)
- C1QA (complement C1q A chain)
- CA14 (carbonic anhydrase 14)
- CA5BP1 (carbonic anhydrase 5B pseudogene 1)
- CACNG4 (calcium voltage-gated channel auxiliary subunit gamma 4)
- CACNG5 (calcium voltage-gated channel auxiliary subunit gamma 5)
- CAPN10 (calpain 10)
- CARMIL1 (capping protein regulator and myosin 1 linker 1)
- CASP5 (caspase 5)
- CASQ1 (calsequestrin 1)
- CCDC59 (coiled-coil domain containing 59)
- CCDC81 (coiled-coil domain containing 81)
- CCKBR (cholecystokinin B receptor)
- CCL25 (C-C motif chemokine ligand 25)
- CCR9 (C-C motif chemokine receptor 9)
- CD44 (CD44 molecule (IN blood group))
- CDKN2A (cyclin dependent kinase inhibitor 2A)
- CEACAM1 (CEA cell adhesion molecule 1)
- CEP131 (centrosomal protein 131)
- CEP72 (centrosomal protein 72)
- CETN1 (centrin 1)
- CFH (complement factor H)
- CHD7 (chromodomain helicase DNA binding protein 7)
- CHD8 (chromodomain helicase DNA binding protein 8)
- COPZ2 (coat protein complex I subunit zeta 2)
- CSTF2T (cleavage stimulation factor subunit 2 tau variant)
- CTBP1 (C-terminal binding protein 1)
- CYP51A1 (cytochrome P450 family 51 subfamily A member 1)
- DDB1 (damage specific DNA binding protein 1)
- DHTKD1 (dehydrogenase E1 and transketolase domain containing 1)
- DHX29 (DExH-box helicase 29)
- DLAT (dihydrolipoamide S-acetyltransferase)
- DLX2 (distal-less homeobox 2)
- DPM2 (dolichyl-phosphate mannosyltransferase subunit 2, regulatory)
- DSG2 (desmoglein 2)
- DSN1 (DSN1 component of MIS12 kinetochore complex)
- DTNA (dystrobrevin alpha)
- DUS4L (dihydrouridine synthase 4 like)
- DUT (deoxyuridine triphosphatase)
- ECH1 (enoyl-CoA hydratase 1)
- EDA (ectodysplasin A)
- EHD4 (EH domain containing 4)
- ELAC2 (elaC ribonuclease Z 2)
- FBXW10B (F-box and WD repeat domain containing 10B)
- FDFT1 (farnesyl-diphosphate farnesyltransferase 1)
- FGF5 (fibroblast growth factor 5)
- FRY (FRY microtubule binding protein)
- GABRA3 (gamma-aminobutyric acid type A receptor subunit alpha3)
- GEMIN4 (gem nuclear organelle associated protein 4)
- GM2A (ganglioside GM2 activator)
- GPC1 (glypican 1)
- GPR107 (G protein-coupled receptor 107)
- GPR137 (G protein-coupled receptor 137)
- GPR176 (G protein-coupled receptor 176)
- GZMA (granzyme A)
- H4C4 (H4 clustered histone 4)
- HAVCR1 (hepatitis A virus cellular receptor 1)
- HCK (HCK proto-oncogene, Src family tyrosine kinase)
- HDAC6 (histone deacetylase 6)
- HFE (homeostatic iron regulator)
- HGD (homogentisate 1,2-dioxygenase)
- HIGD2A (HIG1 hypoxia inducible domain family member 2A)
- HINT1 (histidine triad nucleotide binding protein 1)
- HIPK3 (homeodomain interacting protein kinase 3)
- HNF4G (hepatocyte nuclear factor 4 gamma)
- HOXA1 (homeobox A1)
- HYMAI (hydatidiform mole associated and imprinted)
- IL13RA1 (interleukin 13 receptor subunit alpha 1)
- ITGA2B (integrin subunit alpha 2b)
- JPT2 (Jupiter microtubule associated homolog 2)
- KAT7 (lysine acetyltransferase 7)
- KCNK1 (potassium two pore domain channel subfamily K member 1)
- KHDRBS3 (KH RNA binding domain containing, signal transduction associated 3)
- KLHL20 (kelch like family member 20)
- LAMB1 (laminin subunit beta 1)
- LAP3 (leucine aminopeptidase 3)
- LDAH (lipid droplet associated hydrolase)
- MAOB (monoamine oxidase B)
- MAP7D1 (MAP7 domain containing 1)
- MATR3 (matrin 3)
- MS4A2 (membrane spanning 4-domains A2)
- NARS2 (asparaginyl-tRNA synthetase 2, mitochondrial)
- NEU2 (neuraminidase 2)
- NPTX1 (neuronal pentraxin 1)
- NRP1 (neuropilin 1)
- NUSAP1 (nucleolar and spindle associated protein 1)
- PAGR1 (PAXIP1 associated glutamate rich protein 1)
- PGR (progesterone receptor)
- PGRMC1 (progesterone receptor membrane component 1)
- PKP3 (plakophilin 3)
- PPCDC (phosphopantothenoylcysteine decarboxylase)
- PRCP (prolylcarboxypeptidase)
- PRKAG2 (protein kinase AMP-activated non-catalytic subunit gamma 2)
- PRY (PTPN13 like Y-linked)
- PSMA2 (proteasome 20S subunit alpha 2)
- PWP1 (PWP1 homolog, endonuclein)
- RAC2 (Rac family small GTPase 2)
- RAD50 (RAD50 double strand break repair protein)
- RGS10 (regulator of G protein signaling 10)
- RNF19B (ring finger protein 19B)
- RPAIN (RPA interacting protein)
- RUNX3 (RUNX family transcription factor 3)
- SHCBP1L (SHC binding and spindle associated 1 like)
- SPEN (spen family transcriptional repressor)
- SSBP2 (single stranded DNA binding protein 2)
- SUB1 (SUB1 regulator of transcription)
- SYK (spleen associated tyrosine kinase)
- TAF1A (TATA-box binding protein associated factor, RNA polymerase I subunit A)
- TAF1D (TATA-box binding protein associated factor, RNA polymerase I subunit D)
- TBXA2R (thromboxane A2 receptor)
- TLCD3A (TLC domain containing 3A)
- TMEM106C (transmembrane protein 106C)
- TNFRSF25 (TNF receptor superfamily member 25)
- TPI1 (triosephosphate isomerase 1)
- UBE2C (ubiquitin conjugating enzyme E2 C)
- UBQLN2 (ubiquilin 2)
- UGCG (UDP-glucose ceramide glucosyltransferase)
- UTP14A (UTP14A small subunit processome component)
- XK (X-linked Kx blood group antigen, Kell and VPS13A binding protein)
- ZBTB3 (zinc finger and BTB domain containing 3)
- ZKSCAN5 (zinc finger with KRAB and SCAN domains 5)
- ZNF91 (zinc finger protein 91)

Down-regulated or lower (106):
- ABCG1 (ATP binding cassette subfamily G member 1)
- ABHD6 (abhydrolase domain containing 6, acylglycerol lipase)
- ACOT7 (acyl-CoA thioesterase 7)
- ACTA2 (actin alpha 2, smooth muscle)
- ACTL7A (actin like 7A)
- ADAM17 (ADAM metallopeptidase domain 17)
- ADAMTS2 (ADAM metallopeptidase with thrombospondin type 1 motif 2)
- ADCK2 (aarF domain containing kinase 2)
- ADH1B (alcohol dehydrogenase 1B (class I), beta polypeptide)
- AHI1 (Abelson helper integration site 1)
- AK2 (adenylate kinase 2)
- AKR1C1 (aldo-keto reductase family 1 member C1)
- ALDH9A1 (aldehyde dehydrogenase 9 family member A1)
- ALDOA (aldolase, fructose-bisphosphate A)
- ALX4 (ALX homeobox 4)
- AMACR (alpha-methylacyl-CoA racemase)
- ANGPT1 (angiopoietin 1)
- AOX1 (aldehyde oxidase 1)
- ARHGAP25 (Rho GTPase activating protein 25)
- ARL3 (ARF like GTPase 3)
- ARSL (arylsulfatase L)
- ASB1 (ankyrin repeat and SOCS box containing 1)
- ASPN (asporin)
- ATP5MG (ATP synthase membrane subunit g)
- ATRAID (all-trans retinoic acid induced differentiation factor)
- ATXN7L1 (ataxin 7 like 1)
- BCAT2 (branched chain amino acid transaminase 2)
- BHLHE40 (basic helix-loop-helix family member e40)
- BICD2 (BICD cargo adaptor 2)
- BMP8B (bone morphogenetic protein 8b)
- BNIP3L (BCL2 interacting protein 3 like)
- CAMK2B (calcium/calmodulin dependent protein kinase II beta)
- CANT1 (calcium activated nucleotidase 1)
- CASP3 (caspase 3)
- CDC25B (cell division cycle 25B)
- CDC45 (cell division cycle 45)
- CDHR1 (cadherin related family member 1)
- CENPC (centromere protein C)
- CLEC1B (C-type lectin domain family 1 member B)
- CLEC2B (C-type lectin domain family 2 member B)
- CMKLR1 (chemerin chemokine-like receptor 1)
- COIL (coilin)
- COX5B (cytochrome c oxidase subunit 5B)
- CPOX (coproporphyrinogen oxidase)
- CREBZF (CREB/ATF bZIP transcription factor)
- CSNK1A1 (casein kinase 1 alpha 1)
- CYREN (cell cycle regulator of NHEJ)
- DALRD3 (DALR anticodon binding domain containing 3)
- DAXX (death domain associated protein)
- DCAF7 (DDB1 and CUL4 associated factor 7)
- DICER1 (dicer 1, ribonuclease III)
- DKK3 (dickkopf Wnt signaling pathway inhibitor 3)
- DMAC2L (distal membrane arm assembly component 2 like)
- DNAI2 (dynein axonemal intermediate chain 2)
- DNAJC4 (DnaJ heat shock protein family (Hsp40) member C4)
- DOCK6 (dedicator of cytokinesis 6)
- DRD4 (dopamine receptor D4)
- EFCAB11 (EF-hand calcium binding domain 11)
- EIF1AX (eukaryotic translation initiation factor 1A X-linked)
- EML3 (EMAP like 3)
- EPAS1 (endothelial PAS domain protein 1)
- EPHA3 (EPH receptor A3)
- FAM53B (family with sequence similarity 53 member B)
- FGFR3 (fibroblast growth factor receptor 3)
- FKBP1A (FKBP prolyl isomerase 1A)
- FOXG1 (forkhead box G1)
- GABPB1-IT1 (GABPB1 intronic transcript)
- GAPDH (glyceraldehyde-3-phosphate dehydrogenase)
- GDPD5 (glycerophosphodiester phosphodiesterase domain containing 5)
- GML (glycosylphosphatidylinositol anchored molecule like)
- GNAL (G protein subunit alpha L)
- GNAT1 (G protein subunit alpha transducin 1)
- GNB1 (G protein subunit beta 1)
- GRK1 (G protein-coupled receptor kinase 1)
- HFE (homeostatic iron regulator)
- HS3ST3A1 (heparan sulfate-glucosamine 3-sulfotransferase 3A1)
- IDUA (alpha-L-iduronidase)
- IGFBP6 (insulin like growth factor binding protein 6)
- IL6 (interleukin 6)
- JAG1 (jagged canonical Notch ligand 1)
- KAZALD1 (Kazal type serine peptidase inhibitor domain 1)
- KDSR (3-ketodihydrosphingosine reductase)
- LPGAT1 (lysophosphatidylglycerol acyltransferase 1)
- LYRM1 (LYR motif containing 1)
- MARCKS (myristoylated alanine rich protein kinase C substrate)
- NPEPL1 (aminopeptidase like 1)
- NPRL2 (NPR2 like, GATOR1 complex subunit)
- OXA1L (OXA1L mitochondrial inner membrane insertase)
- P3H2 (prolyl 3-hydroxylase 2)
- PCM1 (pericentriolar material 1)
- PFKL (phosphofructokinase, liver type)
- PTH (parathyroid hormone)
- RECK (reversion inducing cysteine rich protein with kazal motifs)
- RUVBL1 (RuvB like AAA ATPase 1)
- SPATA6 (spermatogenesis associated 6)
- SPATA7 (spermatogenesis associated 7)
- STAT5B (signal transducer and activator of transcription 5B)
- TAT (tyrosine aminotransferase)
- TBX3 (T-box transcription factor 3)
- TIAM1 (TIAM Rac1 associated GEF 1)
- TMEM109 (transmembrane protein 109)
- TMEM258 (transmembrane protein 258)
- TP53BP1 (tumor protein p53 binding protein 1)
- TRIB3 (tribbles pseudokinase 3)
- TSPAN3 (tetraspanin 3)
- YBX1 (Y-box binding protein 1)

Set: CPC018 A375 6H-cymarin-10.0
